Silenced gene: MFSD8
Species: Homo sapiens
Database: CM4AI KOLF21J CRISPRi Gene Perturbation Atlas, Harmonizome

Up-regulated genes (265):
LYLDT1, VCX3B, AGR2, SEPTIN14, GTF2IRD1, KCNK3, VSX1, PLGLB1, DDC, LHFPL7, DEGS2, CD52, GPX5, KCNC2, TMEM143, OR1F1, BRIP1, GALNT15, ARHGEF18, TMEM225B, SLC25A41, TMEM229A, PCDHB13, ATOSA, GCNT3,
PAPSS1, BTNL9, CREB3L3, WNT10B, PECAM1, PKD1L1, C17orf113, ACACA, DRICH1, CHIT1, TSPAN32, ASIC4, PPP1R10, CFAP47, RFPL2, CCDC88C, CNTFR, SUN3, STX16, PLEK2, ALKAL1, CNGA4, TMPRSS12, ENPP3, LRRN4CL,
FOXD1, MS4A13, GPR146, LYRM7, HK3, GLUL, MUC19, NXPH3, BHLHE40, KCNK9, LRRC38, FCER2, KCNU1, DRAM2, COLEC10, MUC16, EPX, LIME1, HTR6, GTF2E2, ZNF575, FCER1G, PRR18, ADGRE3, CMKLR1,
MAB21L3, ABCD2, ACAP2, METTL8, MAP3K7CL, CTXN2, MTHFD1L, ZNF451, GAD2, HMGCLL1, RGS21, TMC2, VAV1, BTG4, UNC13C, OR6B1, SLC30A2, UPB1, AHSG, TSKS, LOC114841035, CIDEA, HTRA4, RAMP2, OR2B6,
GAGE10, CCR5, MLC1, FAM53A, NAA40, HSPA12B, SNX22, SERPINA5, LRBA, GALR3, FGF21, NHLRC1, FRMPD1, UTS2, COG3, REG1A, PLIN4, PDE1B, WDR74, HMX2, AKNAD1, BSND, PLIN3, GSTA1, ZNF217,
APOB, BEX1, CALHM3, ECSIT, ALB, ACP4, SERINC4, FNDC1, ANKRD7, PTH1R, SPINT3, ACOT1, SLC5A9, GHRH, TLE6, IL11, SERPINB8, LBHD1, SMIM31, PRSS21, SLCO2B1, SMIM45, SOX30, SLITRK1, KCNA5,
KNG1, IRF2BPL, TMOD4, CORO6, SMIM32, LRRD1, NEUROG3, CHI3L2, CCN5, NKRF, C22orf31, FBXO22, TAS2R19, SIM2, DLGAP4, TMEM207, PIP4K2B, CX3CR1, POPDC2, C10orf67, F11, CLIP4, ADAT3, LIN28A, SLC25A21,
FAM187B, LILRB5, CHD5, MISP, KCNH3, HAPLN2, NALF2, ATP13A4, CGB2, TIMM44, MEIS1, C1orf232, EMP1, GPRC6A, IFITM10, HORMAD2, CYP2C8, CD300A, BLCAP, GLOD5, NWD2, GPR62, OR4D1, BOLA2, COG7,
RELN, PCDHA6, ZC3H11D, IL26, CBLIF, TRPV6, KHDC1, FRMPD2, PRPF38A, ZNF70, ELOVL6, NSUN3, NTN1, TOX3, MILR1, TBX22, PRB4, MMP7, GP1BA, SLC26A3, IL16, RIPK2, FLACC1, MMP20, MFAP4,
CXorf65, CTSO, CEBPB, PLAGL2, ERC1, IGFL3, CIMAP1D, SLC22A9, ALDH3B1, ANKRD40CL, CFAP54, ITIH2, CACNG3, EGLN3, SERTM2, FBN3, C11orf96, NOD1, SPMAP1, SPMAP2L, GOLGA8H, FAT2, CHRM5, TMEM119, LMNTD1,
SLC28A2, PRDM6, KLLN, KLK14, COX6A2, SCGB1A1, TSHZ1, SBK3, TSPAN18, DNAJB13, WFDC11, CHRDL2, VTN, IDI2, PHOSPHO1
